MT19c compound SID 134222379 human GSE23616 sample 3353
Homo sapiens, Enrichr library Drug Perturbations from GEO

Study: GSE23616
Set type: genes differentially expressed after treatment with a drug or compound
Resource: http://www.ncbi.nlm.nih.gov/geo/

Up-regulated or higher (276):
ACTR2, ADAMTS9, AHNAK, ANP32AP1, ANTXR2, ANXA1, ANXA2P2, AP3S1, APLP2, APOL1, ARGLU1, ARRDC3, ASPH, ATG12, ATP13A3, ATP2B1, B2M, BIRC2, BIRC3, BTF3, C12orf75, C1S, C3, CALB1, CALM2,
CALR, CAP1, CAPN2, CAPRIN2, CAV1, CAV2, CCL20, CCN3, CD44, CD47, CD55, CD59, CD63, CDC25B, CDH6, CFB, CHMP5, CLDND1, CLIC1, CLIC4, COL17A1, COL1A2, COL4A1, COL5A2, COL6A3,
COMMD10, COPB1, COPB2, COX5A, CP, CSTB, CTSL, CXCL1, CXCL8, CXCR4, DARS1, DDX18, DDX50, DHRS2, DLG1, DNAJC21, DNAJC7, DNM1L, DPY30, ECE1, EGLN3, EIF1, EIF3D, EIF3E, EIF3M,
EIF4B, ENO1, ERO1A, ERRFI1, ETS1, F3, FBN2, FBXL3, FN1, FUCA2, FXR1, G0S2, G3BP1, GADD45A, GAPDH, GBE1, GCSH, GLUD2, GNA15, GOLGA8A, H4C3, HBD, HDGFL3, HNRNPA3, HNRNPUL2,
HSP90B1, IL13RA1, IL13RA2, IL1A, IL6ST, INSIG2, ITGA2, ITGA6, ITGB8, ITM2B, ITPR3, KCMF1, KIF2A, KRAS, KTN1, LAMA3, LAMB3, LAMC2, LAPTM4A, LAPTM5, LDHA, LIMA1, LIPG, LMAN1, LOC100132764,
LOC283788, MAP4K4, MAPRE1, MGST3, MICU2, MIR198, MMP1, MMP10, MMP13, MMP14, MORF4L2, MPZL2, MRFAP1, MRPS6, MSANTD3, MSRB3, MT2A, NAMPT, NAP1L1, NBPF12, NBPF14, NBPF15, NBPF19, NBPF8, NBPF9,
NDRG1, NFKBIA, NMD3, NPEPPS, NRAS, NT5E, OSMR, P4HA1, PFN2, PGK1, PI3, PLEK2, PLOD2, PLS3, POMP, PRDX1, PSMB1, PSMB7, PSMD14, PSMD2, PTP4A2, RAB31, RAP1B, RBIS, RBX1,
RESF1, RNU2-1, RNU4-1, RNU5E-1, RPL11, RPL13A, RPL21P28, RPL23, RPL24, RPL26, RPL27, RPL30, RPL31, RPL35, RPL36A, RPL36AL, RPL5, RPL6, RPL7A, RPL9, RPLP1, RPS10, RPS11, RPS12, RPS14,
RPS15A, RPS17, RPS18, RPS19, RPS20, RPS21, RPS27, RPS27A, RPS3, RPS3A, RPS6, RPS8, RPS9, RSL24D1, RTN4, S100A10, S100A11, S100A2, SACS, SAT1, SCARNA7, SDHA, SELENOK, SEM1, SERPINA1,
SERPINB1, SERPINE2, SFRP1, SGCB, SKIL, SLC14A1, SLC36A4, SLC38A2, SLC5A3, SLIRP, SLK, SLPI, SMARCE1, SNAI2, SNAPC1, SNORA21, SNORA27, SNORA66, SNORD28, SNORD29, SNORD3D, SOD2, SRSF5, ST13, ST13P4,
STC1, STK4, STXBP3, SUCLA2, TARS1, TFDP1, TFPI2, TGFA, THBS1, TM9SF2, TMED10, TMSB10, TNC, TNFRSF10D, TPT1, TWF1, TXN, U2AF1, USP12, VAMP3, XDH, YWHAE, ZDHHC20, ZMYM2, ZNF765,
ZNF841

Down-regulated or lower (324):
VCAN, ATP6V0B, CLDN16, DDIT4, GSTP1, PPIB, COX6A1, PRSS41, AIG1, GFUS, FOXE3, PAPLN, SNORD33, E2F4, NUTF2, FTL, DCXR, HLA-H, HLA-E, CTSD, LSR, PLEKHJ1, TKT, MXRA8, NR2F2,
CAPNS1, LAMA5, PLEKHA1, APP, PPIAL4C, FGFBP1, SLC3A2, MFGE8, TRIM29, SLC7A5P2, ALDOA, EEF2, HS6ST1, PPIAL4G, SLC25A39, TRIM2, TSPAN14, TCF25, CRLF1, SLC16A5, TRMT112, H3C7, UCP2, TSPAN15, PAQR4,
NEDD8, UBB, PRDX3, KRT6C, PTTG1IP, MAT2A, SQLE, RBBP4, TRADD, CRK, RALY, UBC, TGFBI, DDX39B, RMRP, TMEM64, LRATD2, ATP6AP1, ACADVL, CRIP2, MFAP2, SALL1, SP5, SQSTM1, HMGN2,
PCBD1, H3-5, POLR2E, PYGB, IER5L, SORT1, ITGB3, SCARNA9, PTMA, HSPB1, PSAT1, HTRA1, GUSBP15, CST3, LGALS3BP, COXFA4, NDUFS5, SMG1P3, PURB, SLC71A2, AGRN, OAZ1, CD81, STARD7, TUBB,
JUP, ISYNA1, ADGRG1, LRATD1, SHISA5, RHOF, HNRNPF, FDFT1, HOXB2, PCDHB2, TMPRSS4, H4C12, ITGB4, NDUFA3, GRINA, ACTN4, VDAC3, GSR, MARCKSL1, H1-4, MORF4L1, ERBB4, H4C13, RPPH1, MLLT11,
ABLIM1, LSM4, POLR2L, RHOA, KRT8, HLA-A, HGH1, HLA-C, F8A1, DAD1, SNORA48, GLUL, SIRT1, ANXA4, PPP2R1A, FUS, PSAP, SRRM2, IER3, ITM2C, ILF2, PLXNB2, TUBB4B, SOX4, RAB40B,
RN7SK, ZFP36L1, SCARNA17, LDLR, H3C11, ECH1, GRN, GUSBP3, PGD, TMSB4XP6, SREBF2, ID1, LAPTM4B, ALDH6A1, SPINT2, PSMD3, HOXC12, ITGAV, SLC25A6, H3C2, TUBA1B, LINC01000, COL18A1, PPA1, GPX4,
MSRB2, TMSB4X, ANAPC16, LAMB2, SYNGR2, KPNA2, H2BC20P, SELENOT, HLA-G, H4C5, ADCY6, CLTC, ERBB2, SLC26A2, AKR1C3, TSPAN3, CUTA, H2AC8, RNASEK, VIM, LRRC37A4P, RNA28S5, H1-5, MIF, PNMT,
TUBA1A, DUSP1, NPRL3, EIF6, NPIPB3, TSPAN1, RPS2, CDK9, CDX1, GPX1, TCP1, POLDIP2, ATP1A1, RTL8C, DPP4, HLA-J, RACK1, HIF1A, KRT17, ARF1, H2AC18, S100A4, CDIPT, SPP1, GUSBP9,
CDK2AP1, KAAG1, ACTG1, SRSF2, LINC01002, COX5B, NAXE, ARL6IP1, PFN1, MAL, SMG1P1, ACTB, PSMB2, UBALD1, H2BC14, EEF1G, CYBA, PSMB3, CMTM7, BSG, TIMP2, ROGDI, RPL8, UBA52, LINC01001,
ENDOG, RPS28, COX6B1, RAB1B, SLC16A3, TOB1, FLNA, HOXB3, LOC441268, NR2F6, PPIAL4A, SLC75A1, DHCR24, STARD3, FAT1, MBOAT7, H2BC12L, GANAB, KRT5, GPAA1, WBP1, DYNLL1, UPK3BL1, NOMO2, KDELR1,
SNORD13, ATP6V0C, TRIM28, SLC25A29, SURF4, TNFRSF12A, CLN6, TM6SF2, FOXL2, CFL1, PLPP2, PPIA, TAF10, PRDX5, ZNRF2, LRRC37A3, CTBP1, CHST2, SPON1, TMEM259, PAX8, EGR1, SLC52A2, FADS2, MRPL36,
QPRT, TAPBP, ZFTA, CYB5R3, ATP5MC2, CEBPA, INCENP, NIBAN2, LOXL1, HLA-DMB, ERFE, CD151, CCNB1, PRDX6, NKX6-2, IFITM2, EIF3CL, GLRX5, DCTPP1, SAE1, HOXB6, GSN, P4HB, GDI2
